Organism: Homo sapiens
Source: Enrichr library LINCS L1000 Chem Pert
Set type: genes differentially expressed after treatment with a drug or compound
Resource: https://clue.io/

Up-regulated or higher (50):
- ADH5 (alcohol dehydrogenase 5 (class III), chi polypeptide)
- AGPAT2 (1-acylglycerol-3-phosphate O-acyltransferase 2)
- AOX1 (aldehyde oxidase 1)
- APOE (apolipoprotein E)
- APPBP2 (amyloid beta precursor protein binding protein 2)
- ARHGAP33 (Rho GTPase activating protein 33)
- ATF7IP (activating transcription factor 7 interacting protein)
- BCAT2 (branched chain amino acid transaminase 2)
- BEGAIN (brain enriched guanylate kinase associated)
- BNC1 (basonuclin zinc finger protein 1)
- BRIX1 (biogenesis of ribosomes BRX1)
- CAMK2B (calcium/calmodulin dependent protein kinase II beta)
- CD69 (CD69 molecule)
- CDC42SE1 (CDC42 small effector 1)
- CDC45 (cell division cycle 45)
- CDKN1B (cyclin dependent kinase inhibitor 1B)
- CELF3 (CUGBP Elav-like family member 3)
- CEP97 (centrosomal protein 97)
- CHM (CHM Rab escort protein)
- CSNK2A1 (casein kinase 2 alpha 1)
- CSPG4 (chondroitin sulfate proteoglycan 4)
- CYP2E1 (cytochrome P450 family 2 subfamily E member 1)
- DKFZP434A062 (uncharacterized LOC26102)
- EBP (EBP cholestenol delta-isomerase)
- EID1 (EP300 interacting inhibitor of differentiation 1)
- EN1 (engrailed homeobox 1)
- FUBP1 (far upstream element binding protein 1)
- GHR (growth hormone receptor)
- GNAS (GNAS complex locus)
- GRIN1 (glutamate ionotropic receptor NMDA type subunit 1)
- HMBS (hydroxymethylbilane synthase)
- IGHA1 (immunoglobulin heavy constant alpha 1)
- ITGB3 (integrin subunit beta 3)
- LDLRAP1 (low density lipoprotein receptor adaptor protein 1)
- MTHFR (methylenetetrahydrofolate reductase)
- NPDC1 (neural proliferation, differentiation and control 1)
- NR2F6 (nuclear receptor subfamily 2 group F member 6)
- PMPCA (peptidase, mitochondrial processing subunit alpha)
- PSMA2 (proteasome 20S subunit alpha 2)
- PTBP2 (polypyrimidine tract binding protein 2)
- PTK2B (protein tyrosine kinase 2 beta)
- ST3GAL6 (ST3 beta-galactoside alpha-2,3-sialyltransferase 6)
- TP53BP1 (tumor protein p53 binding protein 1)
- ZNF783 (zinc finger protein 783)
- ZNF787 (zinc finger protein 787)
- ZNF79 (zinc finger protein 79)
- ZNHIT2 (zinc finger HIT-type containing 2)
- ZNHIT3 (zinc finger HIT-type containing 3)
- ZNHIT6 (zinc finger HIT-type containing 6)
- ZSCAN12 (zinc finger and SCAN domain containing 12)

Down-regulated or lower (36):
- ABCF2 (ATP binding cassette subfamily F member 2)
- ADRA1A (adrenoceptor alpha 1A)
- API5 (apoptosis inhibitor 5)
- BAP1 (BRCA1 associated deubiquitinase 1)
- C11orf71 (chromosome 11 open reading frame 71)
- C6orf62 (chromosome 6 open reading frame 62)
- CCL18 (C-C motif chemokine ligand 18)
- CCT8 (chaperonin containing TCP1 subunit 8)
- CHD7 (chromodomain helicase DNA binding protein 7)
- CHD8 (chromodomain helicase DNA binding protein 8)
- CLTA (clathrin light chain A)
- CPOX (coproporphyrinogen oxidase)
- EIF4EBP1 (eukaryotic translation initiation factor 4E binding protein 1)
- EZH2 (enhancer of zeste 2 polycomb repressive complex 2 subunit)
- GMFB (glia maturation factor beta)
- H2BC8 (H2B clustered histone 8)
- HLA-DMA (major histocompatibility complex, class II, DM alpha)
- HTT (huntingtin)
- IGFBP1 (insulin like growth factor binding protein 1)
- IL16 (interleukin 16)
- ITGB2 (integrin subunit beta 2)
- LINC01565 (long independently transcribed non-coding RNA 1565)
- MACF1 (microtubule actin crosslinking factor 1)
- MBNL1 (muscleblind like splicing regulator 1)
- MTERF3 (mitochondrial transcription termination factor 3)
- NPEPL1 (aminopeptidase like 1)
- PCLAF (PCNA clamp associated factor)
- POP4 (POP4 ribonuclease P/MRP subunit)
- PSMB1 (proteasome 20S subunit beta 1)
- PTMA (prothymosin alpha)
- RAB11FIP2 (RAB11 family interacting protein 2)
- REEP4 (receptor accessory protein 4)
- RPA1 (replication protein A1)
- RREB1 (ras responsive element binding protein 1)
- SMNDC1 (survival motor neuron domain containing 1)
- TCERG1 (transcription elongation regulator 1)

Gene set: CPC005 A375 6H-simvastatin-10.0
